# BRD-K82105033

Organism: Homo sapiens
Source: Harmonizome dataset LINCS L1000 CMAP Chemical Perturbation Consensus Signatures
Set type: small molecule perturbation
Association: gene-small molecule associations by differential expression of gene following small molecule perturbation
Measurement: gene expression by L1000 assay

Increased expression (198):
SLC35A2 PSMB4 ENTREP1 SULT1A2 ZER1 PLCH1 POU6F1 GAD1 UCP2 TRAF3IP2 ALPG CA8 ZHX3 HGSNAT BCR CIB1 RALY ANXA11 IQCK FOXJ1 PDK3 APLP2 OLIG2 GLB1L2 CPD
SOD1 TIMP4 F13A1 LGALS9 VPS9D1 COLGALT2 CDR1 PIR OMG HLA-DRB6 PQBP1 LMF1 ALOX5 TNFSF13 KCNJ16 SULT1A1 GGT5 SFXN3 GORASP1 RAB27A HIPK2 DNAH7 WBP1L NFIX MIR9-1HG
IFT122 G6PD DEXI GPRC5B NUDC NBAS IKBKB CCNO RFX3 SLC2A1 NDUFB11 PLP2 CSNK1D GRIA4 LTBP2 EPCAM GRIA2 CYP1B1 SPINT2 SNF8 FKBP4 AQP1 TRANK1 PDXDC1 HS3ST1
RHAG LRP5L STX4 ABCC3 KMT2A CDK16 SMG7 GABRA6 ACVR2B SLC16A10 STAU1 CLCN7 CSF1 GLOD4 TCL6 ST14 PIERCE1 KDSR CCL2 CTSB PIK3R1 GPKOW GLUL DYNLRB1 GALNT12
AKAP3 UCHL1 DHX8 SPACA9 AGR2 SETX NBPF10 NTRK2 HIVEP2 CX3CL1 ADAM28 TRAPPC6A APOD ZDHHC11 SLC22A5 HIP1R BCAN RND2 GGA2 RETSAT LRBA MT1F CD209 NOD1 ST7
SNTA1 SLC26A10P FCGBP RNF24 MAGED1 ARHGEF7 LAMP1 POR UBXN1 CPEB1 MT1X COQ8A REN ZNF75D FTSJ3 RPL34 MDK PRKX NFKBIA SLC9A8 IKBKE CLTA STRA6 NHERF1 GPR137
CIITA KDM5B TRAPPC9 LRRC23 KLF9 DGKD MSX1 SZT2 CLN8 MKRN3 ABCC1 CUTC LTF POM121L9P CFD PLTP RHCE TCTN3 HSPB1 MCOLN3 AHSA1 EYA1 DGLUCY HNRNPDL SELPLG
SIGLEC8 OBSL1 ELF3 PRDX1 LPAR2 S100A11 MGP PLEKHB1 TERF2 DTNB CFAP45 GGTLC1 HLA-DQB2 NCAN KCND1 ZNF506 UBFD1 LY75 POFUT2 SLC16A6 FUCA1 RALA NF2

Decreased expression (305):
MEST, TES, MTERF3, GFOD1, OTC, GAS2, FETUB, ATP8A2, PRR15L, NVL, NR1H2, ATP11B, CPN2, DCHS1, AADAC, SLC38A4, ATRNL1, SKA1, ABCA6, SULT2A1, UGT2B4, ERBB3, ABCG5, F12, UNC93A,
SLC34A1, CYP7A1, RAPGEF4, IL36G, PPIP5K2, CHRM3, REEP1, FRMPD1, ATP10B, CETN3, SMYD3, LDB2, FKTN, SLAMF7, PNOC, HSD17B1, APOA1, F10, KLF12, CFHR5, SRY, SLC17A6, IL36RN, SLC2A2, TGM1,
RCBTB2, KLK10, SERPIND1, MED20, NUDT15, PEG3, UPB1, RAD51, WDR7, CYP3A7, PIEZO2, BHMT, PIGB, F9, MBL2, A1CF, CCL16, AKR1D1, TAF1A, RAB33B, AGXT, PTPN11, UFM1, NOL11, ACP3,
UPF2, PLG, SLC17A4, YTHDC2, CHODL, TBCCD1, NR1I3, CFHR4, ZGPAT, YARS2, CDO1, CPB2, LILRA1, TCF21, CACNA2D3, RPP40, F13B, IFITM3, FAM13B, FOXD2, SLCO1B1, RAD17, HCFC2, ISOC1, PLXNC1,
RRP15, HOXD3, C6, BBS7, ELAVL2, TAF2, TTPA, BAAT, NR5A2, SH3TC2, FST, SHISAL1, TXNL4B, ABCB4, PID1, ZNF184, HPR, NID1, SERPINC1, MAN1A2, NAALAD2, PTH2R, PPP2CA, APCS, MTRR,
PPT1, GIPC2, RBMS3, APOBEC3A, GPLD1, TSHZ2, CAPZA1, CNTRL, ADH6, CCDC198, CRHBP, ANGEL2, PCSK6, LECT2, C12orf43, N4BP1, AFM, ZNF668, VNN2, SLC10A1, FARS2, TFAP2A, GATA6, FABP1, BYSL,
ADAM23, AMACR, CALD1, QTMAN, GADD45A, PRND, ALOX12B, SCN7A, SKIC3, CALY, PLS3, PLA2G2F, DMXL1, AUNIP, CPN1, DHX15, CNPY3, MTX2, RBFOX1, MINDY3, SNHG14, RAPGEF5, LRIT1, SEPTIN10, SCN11A,
SAYSD1, ZNF146, CDYL, F2, ASCC3, KIF23, TXNDC15, ANGPTL3, ALLC, ALDH1B1, HAO1, C8A, PRKACA, WDR3, KLKB1, EPHA3, RGN, ERGIC2, PTCD3, PTPRG, EPHB3, IVL, ARMC8, C8B, SERPINB2,
AASS, LPAL2, CDC42EP1, C8G, SLC30A10, EPB41L4B, E2F8, PROC, MPDZ, EML1, SPRR2B, UQCRFS1, TRPC3, FRS3, TBC1D29P, AFG2B, GSTA1, ADH1A, AMBP, NAT2, XRCC4, FOXL1, MRPS18C, SERPINA4, ZBTB32,
PANK3, ARG1, ELOVL4, TNFRSF17, COL4A1, OTOR, MRPL16, GYS2, MIA3, GNRHR, ZSCAN31, MEX3C, AKR1C4, ATXN10, TFR2, HSD17B6, CYP11A1, MCC, KLK13, MZB1, MYH8, KNG1, ARSL, HUS1, FAM114A2,
DUSP22, UQCRB, EPN3, EFCC1, MIA2, CYP19A1, GET3, GPATCH2, FBXO28, OR1A1, TAF11, LIPC, APOC3, APOF, PACC1, DSC1, ERC2, POLR3B, SIRT5, PCDH8, PPWD1, POLR3G, ACYP1, APBB3, CALML3,
NDUFAF4, CFHR2, RXRG, CLDN1, DEFB4A, TTR, GNG12, KLK7, TBX5, PRL, RFC3, KDR, PGGT1B, ADGRE3, SH2D3A, MPZ, AICDA, ANG, CYB5R2, NOD2, DSG1, SLC7A4, TAS2R7, SPG11, PON1,
VTN, ABCA8, NARS2, CEP63, TTC1
